Organism: Homo sapiens
Source: Harmonizome dataset LINCS L1000 CMAP Chemical Perturbation Consensus Signatures
Set type: small molecule perturbation
Association: gene-small molecule associations by differential expression of gene following small molecule perturbation
Measurement: gene expression by L1000 assay

Increased expression (285):
LAMA3, FZD5, TBXA2R, PJA1, HSP90B2P, WNT2, TRH, MAPK13, MSX1, CEACAM1, ANO3, KIF5C, RAB40B, MAN1A1, STK25, MBD5, ITGB5, WDR33, SEC61A2, MTERF3, OLA1, SHB, UBE2V1, OLR1, LGR5,
FILIP1L, ITIH3, GSTM3, ENTPD3, NIPSNAP3B, HPGDS, HIBCH, ZNF280B, PLA2G12A, MS4A5, PPP1CA, PSMD1, ENDOU, LRRC42, CEL, ANO1, VPS41, CIITA, CYLC1, IL22RA1, LEF1, METTL8, CPT1A, FGG, DLK1,
QRSL1, ARHGEF4, COX7A1, HMGCL, HTR1E, RELN, SLC2A1, NPR2, PGR, PSMD13, TLR2, DSP, TSEN34, CRYM, L3MBTL1, KCNA4, FMOD, MAGEL2, ZNF365, SIPA1L1, HP, ADIRF, LCMT1, ZNF767P, ADGRA3,
CLEC5A, DENND2D, DDX52, KIF5A, AOC1, WBP1L, CCL2, PDZRN3, SPAG4, SLC35B1, UNC5B, PCDHGB6, MPL, MTHFSD, CLEC11A, OR2B6, CBR1, TBX3, SERPINA10, ZNF606, MLH1, FBXO40, PSG2, TCAF1, EDAR,
CYP3A5, QSER1, LY6G6D, LSM1, TRAPPC6A, C4BPA, DLX5, CERS6, DPY19L4, EPCAM, STX7, TTTY15, RAG1, PDYN, GP5, APOH, RNF39, TINAGL1, ZNF195, PTGIS, SHANK2, SFRP4, SEMA4F, MSRB1, RIMBP2,
TUBB1, FZD10, PTGIR, ARHGAP24, CT55, SIAH2, CAND2, AQP5, ZKSCAN4, DDN, AIP, KIAA0319, ZFP36L2, DYNC1I2, PLS1, HOOK1, FKBP1B, TMCO1, DLX2, SYNPO2L, STAU2, VPS35, KLHL27, GSTO1, BDKRB1,
SCML2, TFF3, PIR, ACSL5, SLC25A12, ZNF770, STUM, HPSE, ECM2, F13A1, FCAR, FGA, DNAJC22, SEC22A, TCF4, ARG1, STX1A, COX11, ADAM28, NSF, PRR5L, ORC4, RUFY1, POLR2G, NDUFA10,
TMEM40, PIH1D1, RAMP1, ST18, C3AR1, CD34, ZNF112, PAAF1, TSPAN9, CHAD, GPD2, TBC1D19, FCHSD2, MAGED2, HS3ST1, UTY, TBX6, ZBED5, GTF2A1, TCL1B, ABCB4, FN3KRP, RNF34, FAM204A, RUNDC3A,
TESMIN, PRKAA2, TAS2R13, FIG4, CTR9, OR7E24, TMEM9B, PTDSS1, HSD17B12, MSTN, UNC13A, FGGY, TMEM127, FBLN1, MARCHF2, COMMD9, COL10A1, GYPB, CKMT2, TMSB10, AGTR2, ID2, SLC30A10, ZMYM6, PLEKHA1,
CRYZL1, CAMK2A, PPIG, SERPIND1, POU4F1, WFDC1, RAB8A, PRSS12, COQ8A, NRGN, RNFT2, TOM1L1, MLH3, STX18, HLX, ALOX5, PPP1R7, PRKD1, ZNF493, CCDC92, SYF2, BLZF1, CUL4B, PLAGL1, DNM3,
ETNPPL, MFAP4, DLGAP2, TBC1D30, DDHD2, ARHGEF5, ST14, PRKCB, SSH3, HGD, PRKAB1, PHACTR4, ITGBL1, CLCC1, FAXDC2, HLA-DMA, CFAP44, KIN, DDX3Y, NDP, TALDO1, CPNE1, ZNF528, SCAND2P, SERPINB8,
CTAGE9, TSC22D1, FARP2, HECW1, EFR3B, MPP1, VKORC1, FGB, CCDC7, RNF43

Decreased expression (315):
GTF3C4 CHST11 FUBP3 KCNJ16 CD3G BRD1 NYX TENM1 ZMYM2 ACAP1 NOS2 AGL KCNE1 VAV1 TRIB2 CENPM ARHGEF6 SIX6 KRT81 DTX3 FMNL1 PCDHGC3 LIMD2 KLHL4 TNRC6B
PRSS50 ZBED4 EFHD2 CTNND2 POMT1 GGT1 TXN2 NACC2 ECE1 S100A11 LCP1 ARHGAP19 TTLL12 FBXL14 SLC9A2 CAAP1 ADM2 PPP2R2D SLITRK5 ZBTB16 SLC22A8 KIR2DL1 TAF5L RPS28 FABP7
GOLPH3 MOK FAM153A NLGN3 TSPAN4 EP300 EXTL1 CCDC70 CDON KPNA4 HSPA9 A4GNT RBKS NR5A1 FOXN1 FAIM AICDA PRKX MSH4 MCHR1 IGSF1 INPP5K FNDC8 KCTD3 RPRM
PCDHGA1 ARIH2 OTOR GRIA4 OXCT2 APOBR CUBN TREH SPINK2 GNB3 JMJD4 SOX14 MAK16 GRIK3 ZNF711 BOK CSF2RA EYA4 GRID2 BCAS3 CTAGE11P GRAMD1B LIN28A CALCR SLC2A4
PCDHB11 CRYAA SMCO4 ZNF208 TOMM40 SSBP2 PLEKHA4 GNE SPATA6 CCDC47 GRTP1 SNTG2 SOCS2 INTS3 BMAL2 HMGXB4 IVD RHOBTB3 ATP4A KDM4C PSKH1 OPRPN FOXB1 CBLIF PTPRS
ARPC5L PCDHGA3 MSI1 PARP4 ST3GAL5 GABBR2 TACR1 ACSS3 RASSF2 NXPE3 NCR3 SAMHD1 NR6A1 P2RY2 ADNP2 CCDC33 SLC22A13 CREB1 RGS11 KISS1 ITGAL SH2D1A CDC42EP1 CORO1A KLF15
ART3 CD33 BRPF1 ECSIT RGS6 MTMR9 MAGEA11 LIN7A APOL5 ANXA1 CACNG2 EIF3D FAM120A CD7 HTR1D MAP4K1 TEF SLC8A1 IL21R PGF S100A10 OR3A3 TCP10L3 VENTX ABCA1
CRHR1 PI15 TNMD MTARC1 ENOSF1 TG USP2 FGF4 KHSRP TCF15 TESPA1 HGF CLDN14 DGKD KSR1 PRDM14 SLC36A1 KIAA1614 GCNT1 MUC3A FUT7 ATP5F1D AQP7 WWC2 SLC37A4
BRD7P3 NRL TEKT2 SCN7A LSM14A WNT6 RAD51 MAP2K7 STEAP1B CTNND1 ETF1 SYCP2 PRKN SLC37A1 MYH9 MICALL1 CDCA3 GAS2L1 CBS USP32P2 CXCR2 PITPNC1 PCYT1B TAB1 SNAPC4
PLXNB2 P2RX6 FOXD3 B3GALT1 HAS2 SOX1 DOCK3 CHRM5 SULT1B1 UNC119B BBOX1 SSTR1 GALC CCNJL KCNC1 PTPA PPY2P FNBP1 BMP7 GDF11 SOX21 MRTFA EPHX2 SPANXD IL12RB2
RAB7A IL18BP OXTR EBI3 PWAR5 ENDOG ACACB SKP1 EIF2D NFATC1 MYO3A SYNGR3 CCIN ASIC4 COTL1 CDH16 POU3F3 CEBPD CMAHP CATSPERZ TRIM17 PITPNM3 BCL7A KCNK12 HS3ST3A1
SLC25A6 URB2 TFDP1 DUOX2 PPIL6 NRSN2 RCBTB2 SNX7 GRB10 CYRIA UBAC1 CCNE1 FOXJ1 P4HTM NT5M SHMT1 SCRT1 LRIT1 WSCD1 PITPNA MATK ENTREP1 UBE2J1 GOLGA8A PIWIL2
PARD3 TIMM44 SCO2 EDNRB MAPKAPK3 SPEN FAM90A1 GFRA2 POSTN UBP1 TMEM59L SNU13 LLPH CSTF2 BZW2

Set: BRD-K33495825
